Organism: Homo sapiens
Source: CM4AI KOLF21J CRISPRi Gene Perturbation Atlas, Harmonizome

Up-regulated genes (276):
ABCA9, ACTR3C, ADGB, ADGRE3, ADGRG7, AGR2, AMER2, ANGPTL6, ANKRD2, ANKRD28, ANKRD62, ANTKMT, ANXA8, APOL1, APOL6, ARFGEF3, ASCL1, ATF7IP2, ATL3, ATP5PB, AURKA, BCO1, BDKRB1, BMI1, C1QL4,
C2orf66, CAMK2N2, CARD6, CATSPERD, CCDC198, CCL19, CCT8, CD244, CD72, CDK2, CDKN2B, CEP295NL, CEP44, CFAP45, CFAP65, CFB, CHD9, CLDN24, CLEC14A, CLEC18A, CLEC18C, COL9A3, COQ7, COXFA4L2, CTSD,
CTU1, CYP26B1, DDX21, DIO3, DIPK1C, DIRAS2, DPEP2, EDN3, EEF1B2, EFCAB3, EHMT2, ELANE, EMID1, ENTR1, ERVFRD-1, EXPH5, EZHIP, FAM161B, FGFR4, FIMP1, FOXA2, FSHR, FTH1, FUT3, FUT6,
FYB1, GALP, GATA5, GEM, GLP2R, GMCL2, GNAT1, GNG5B, GNL3, GOLGA7B, GOLGA8T, GPR132, GRB7, GRINA, GSTA1, GSTT2, GSTT4, GZMK, H2BW1, H3C14, HAUS8, HBM, HCN4, HCRT, HNRNPA1,
HP, HRH1, HRK, HSP90AB1, HSPB9, HUS1B, IFT38, IFTAP, IGFL2, IL11, IL17REL, IL9R, ILF2, IQCJ, KCNJ9, KHDC3L, KIAA1210, KIF21A, KRIT1, L3HYPDH, LAIR1, LCN2, LDB3, LDHB, LGALS4,
LHX2, LOC107986837, LRRC43, LYPLA1, LYPLAL1, MEX3C, MLC1, MORN5, MOV10L1, MPL, MPZL2, MRTO4, MSGN1, MSX2, MT1A, MUC17, MYO16, MYO3A, NAA35, NAXE, NCEH1, NCLN, NEK1, NEUROD1, NEUROD2,
NFATC4, NFE2, NLGN3, NOX1, NPIPA8, NRN1, NSDHL, NTN3, NUDT1, NUDT6, ODAPH, OLAH, ONECUT2, OPALIN, OR52E4, OR52N4, OR52N5, OR6J1, PADI2, PASD1, PASK, PATE3, PAX9, PBOV1, PCBP4,
PCDHA1, PCDHB12, PCDHGB1, PDCD1, PEAR1, PER1, PHACTR3, PIK3R1, PKD2L1, POU3F2, PPIA, PPP1R14D, PRDX2, PRLHR, PRR35, PRSS55, PSAPL1, PSD2, PSG6, PTGER2, PTPRC, R3HDML, RAB9A, RGS9BP, RHCG,
ROPN1B, RPE65, RPEL1, RPL21, RPUSD2, RTN2, RTP3, RTRAF, SAMD7, SCGB2A1, SCP2, SDE2, SELENOP, SERINC4, SERPINC1, SF3B5, SGCA, SH2D7, SIGLEC1, SIGLEC7, SLC16A5, SLC22A25, SLC25A6, SLC26A9, SLC28A3,
SLC35G5, SLC38A3, SMIM20, SMLR1, SNAP29, SNAPC1, SOBP, SPACA3, SPDYE9, SPINK8, SPMIP11, SSTR1, STEAP4, STK33, SUMO2, TAS2R13, TBCA, TDO2, TEX13D, TF, TG, TGIF1, TH, THSD8, TLX2,
TM4SF1, TMEM208, TMEM217, TOMM70, TONSL, TPPP3, TPT1, TREX2, TRIB1, TRIM58, TSR2, TUBA1B, UCHL1, VIT, VPS4B, VWA5B2, WNT2, XCL1, ZMYND10, ZNF443, ZNF556, ZNF560, ZNF565, ZNF664, ZNF705G,
ZNF843

Silenced gene: CDC42EP3
